acetylsalicylic acid-1042
Homo sapiens, Harmonizome dataset CMAP Signatures of Differentially Expressed Genes for Small Molecules

Set type: small molecule perturbation
Association: gene-small molecule associations by differential expression of gene following small molecule perturbation
Measurement: gene expression by microarray

Increased expression (99):
- ABCC4 (ATP binding cassette subfamily C member 4 (PEL blood group))
- ABI2 (abl interactor 2)
- ABTB2 (ankyrin repeat and BTB domain containing 2)
- ACAP1 (ArfGAP with coiled-coil, ankyrin repeat and PH domains 1)
- ALPK1 (alpha kinase 1)
- ANXA11 (annexin A11)
- ARG2 (arginase 2)
- ARHGEF7 (Rho guanine nucleotide exchange factor 7)
- ARRB1 (arrestin beta 1)
- ATP9A (ATPase phospholipid transporting 9A)
- C2CD2L (C2CD2 like)
- CAMTA1 (calmodulin binding transcription activator 1)
- CDC14B (cell division cycle 14B)
- CDK19 (cyclin dependent kinase 19)
- CGREF1 (cell growth regulator with EF-hand domain 1)
- CIC (capicua transcriptional repressor)
- COL5A1 (collagen type V alpha 1 chain)
- CSGALNACT2 (chondroitin sulfate N-acetylgalactosaminyltransferase 2)
- CUEDC1 (CUE domain containing 1)
- CYP1A1 (cytochrome P450 family 1 subfamily A member 1)
- DEPDC1 (DEP domain containing 1)
- DIAPH2 (diaphanous related formin 2)
- DNAJB4 (DnaJ heat shock protein family (Hsp40) member B4)
- DNMBP (dynamin binding protein)
- DUSP1 (dual specificity phosphatase 1)
- DYNC2LI1 (dynein cytoplasmic 2 light intermediate chain 1)
- DYRK3 (dual specificity tyrosine phosphorylation regulated kinase 3)
- ERO1A (endoplasmic reticulum oxidoreductase 1 alpha)
- GALNT14 (polypeptide N-acetylgalactosaminyltransferase 14)
- GART (phosphoribosylglycinamide formyltransferase, phosphoribosylglycinamide synthetase, phosphoribosylaminoimidazole synthetase)
- GIT2 (GIT ArfGAP 2)
- GK (glycerol kinase)
- GLYR1 (glyoxylate reductase 1 homolog)
- GOSR2 (golgi SNAP receptor complex member 2)
- GRB10 (growth factor receptor bound protein 10)
- GSTM2 (glutathione S-transferase mu 2)
- H1-2 (H1.2 linker histone, cluster member)
- H2AC13 (H2A clustered histone 13)
- HFE (homeostatic iron regulator)
- ITFG2 (integrin alpha FG-GAP repeat containing 2)
- JUN (Jun proto-oncogene, AP-1 transcription factor subunit)
- KCNK1 (potassium two pore domain channel subfamily K member 1)
- KHK (ketohexokinase)
- KHSRP (KH-type splicing regulatory protein)
- KLHL26 (kelch like family member 26)
- KRI1 (KRI1 homolog)
- KYAT1 (kynurenine aminotransferase 1)
- LDLR (low density lipoprotein receptor)
- LONP2 (lon peptidase 2, peroxisomal)
- LUC7L3 (LUC7 like 3 pre-mRNA splicing factor)
- MAGEH1 (MAGE family member H1)
- MANEA (mannosidase endo-alpha)
- MBIP (MAP3K12 binding inhibitory protein 1)
- MEAK7 (MTOR associated protein MEAK7)
- MED14 (mediator complex subunit 14)
- MOSPD2 (motile sperm domain containing 2)
- MSH3 (mutS homolog 3)
- MTNAP1 (mitochondrial nucleoid associated protein 1)
- NAIP (NLR family apoptosis inhibitory protein)
- NEBL (nebulette)
- NKIRAS2 (NFKB inhibitor interacting Ras like 2)
- NSD3 (nuclear receptor binding SET domain protein 3)
- OASL (2'-5'-oligoadenylate synthetase like)
- OR7E47P (olfactory receptor family 7 subfamily E member 47 pseudogene)
- PIGO (phosphatidylinositol glycan anchor biosynthesis class O)
- PINK1 (PTEN induced kinase 1)
- POLDIP3 (DNA polymerase delta interacting protein 3)
- PRR14L (proline rich 14 like)
- PTPRA (protein tyrosine phosphatase receptor type A)
- PVR (PVR cell adhesion molecule)
- RAD51B (RAD51 paralog B)
- REX1BD (required for excision 1-B domain containing)
- RNF31 (ring finger protein 31)
- RPGR (retinitis pigmentosa GTPase regulator)
- RRN3 (RNA polymerase I transcription factor RRN3)
- SETD4 (SET domain containing 4)
- SLC2A10 (solute carrier family 2 member 10)
- SLC67A1 (solute carrier family 67 member 1)
- SPG21 (SPG21 abhydrolase domain containing, maspardin)
- SRSF8 (serine and arginine rich splicing factor 8)
- ST20 (suppressor of tumorigenicity 20)
- ST3GAL2 (ST3 beta-galactoside alpha-2,3-sialyltransferase 2)
- STK3 (serine/threonine kinase 3)
- SUGP1 (SURP and G-patch domain containing 1)
- TADA2A (transcriptional adaptor 2A)
- TMEM43 (transmembrane protein 43)
- TMPRSS2 (transmembrane serine protease 2)
- TOP3A (DNA topoisomerase III alpha)
- TRIM2 (tripartite motif containing 2)
- TRIM23 (tripartite motif containing 23)
- TRIM62 (tripartite motif containing 62)
- UNC50 (unc-50 inner nuclear membrane RNA binding protein)
- VWA8 (von Willebrand factor A domain containing 8)
- ZBTB43 (zinc finger and BTB domain containing 43)
- ZNF134 (zinc finger protein 134)
- ZNF43 (zinc finger protein 43)
- ZNF778 (zinc finger protein 778)
- ZNF93 (zinc finger protein 93)
- ZW10 (zw10 kinetochore protein)

Decreased expression (98):
AAR2, ABCF3, ABITRAM, ACTR3B, ANKZF1, ASPSCR1, ATF7IP2, BCAS4, C1orf56, C5, CARHSP1, CBR1, CBR4, CBY1, CDC42BPB, CDT1, CINP, CLASP1, CLK3, CORO1A, CPAP, DDB1, DEXI, DIP2A, DPF2,
DYNC1LI1, EPHX1, FOCAD, H2BC6, HYAL2, IFNGR2, ITPRID2, JOSD1, KIAA0232, LYPD3, METTL16, METTL25B, MGMT, MINDY3, MKS1, MUS81, NADSYN1, NDUFA9, NR1D2, OSGEP, OSTF1, PANK4, PAQR4, PCBD1, PCSK7,
PDZRN3, PIEZO1, PIGH, PIMREG, PISD, PLCG2, PLEKHO1, PPP2CA, PPP2R1A, PRPSAP1, PYGB, RARS1, RBM23, RNF25, ROBO1, RPS17P5, RRP9, SARS2, SAV1, SEC24B, SIRT7, SLC35A5, SLC39A7, SMUG1, SRGAP2,
SS18L1, SYF2, TBCCD1, TCTN1, TESK2, THAP4, THUMPD2, TIMP2, TMA16, TMEM115, TMEM39B, TMOD3, TSPO, TWSG1, TXLNG, UTP3, VPS4A, XKR8, ZBTB5, ZMAT5, ZMYM3, ZNF266, ZNF273
